Organism: Homo sapiens
Source: Harmonizome dataset LINCS L1000 CMAP CRISPR Knockout Consensus Signatures
Set type: gene perturbation
Association: gene-gene associations by differential expression of gene A following perturbation of gene B
Measurement: gene expression by L1000 assay

Increased expression (250):
HSPB1, WDR7, MAP7, HS2ST1, SLC5A6, PLA2G2A, SRC, S100A8, STXBP2, H1-0, CLDN4, PCP4, HACD2, CXCL11, CLDN3, COG7, EVI2A, CXCL10, NVL, ADAMTS1, VAMP8, PLIN3, RCAN1, TOX3, CXCL9,
CCNB1IP1, NUPR1, LYZ, POLR2D, PHYH, NDFIP1, AREG, TMEM158, GABRP, CEMIP, CXCL13, FN1, DSP, DPYD, BSG, MYB, LGALS13, MYO5C, TXNL1, PROM1, TIMP3, RTN3, PRSS8, SERPINF1, GAS1,
KRT7, CLDN7, STEAP1, CKS2, AP5M1, CCL8, MPP1, DCN, SOX9, TNFAIP8, CD4, GCNT3, EPCAM, TEX10, ATF3, GEM, TMC5, INHBA, ENPP1, NPY, CTSZ, SHTN1, CCN2, CHI3L1, IL18,
SDC2, SLC39A4, OSR2, KHDRBS3, PTBP3, MMP12, NAAA, KCNN4, SLC31A2, ABHD2, LPIN1, FOXA2, SINHCAF, TMPRSS2, CMAHP, ANG, ENC1, SORT1, GPRC5A, MLF1, KLHL21, SPINT2, APOH, SVIL, SERPINB1,
GCHFR, SLC39A8, SRGN, RAPSN, MS4A4A, FYB1, RARRES1, LXN, ICA1, ZNF91, TYMS, AGR2, ANKRD28, CDCP1, RDH11, CCNA2, NNAT, LIMS1, NRGN, DNM1L, TBC1D15, TMPRSS4, COPE, TMEM135, ANKRD17,
MS4A6A, HLA-DQA1, MUC4, CRIP1, FPR3, PERP, ACTN1, R3HDM4, SOD2, RGS10, TPM4, AIF1, SIGLEC15, CD37, CEACAM5, KRT81, EPB41L4B, TMEM106C, GREM1, ACAN, KLHL24, EREG, EXPH5, CHKB, TPD52L1,
S100A9, F13A1, HSD11B1, HOXB2, IL7, CACNA1A, EFNA1, ST6GAL1, SORBS2, CCL13, SAT1, DUSP1, SIRT3, YWHAH, GLUL, CLIC2, RRS1, TSC22D1, NT5E, STC1, EHF, CD14, CTSB, IFITM3, ABHD11,
STK3, VPS4B, ATP6V1D, MOK, ACOT9, PPP3CA, BSPRY, ADAMDEC1, DEPP1, ACOX2, FOSB, RHOB, TMEM126B, SELL, HSD17B12, C1QB, ADH5, LZTFL1, CRLF1, CTNND1, PPP1CB, CFD, COL6A3, TCTA, CTNNB1,
TGM2, HDAC9, S100A14, EFHD1, KYNU, LYL1, VASP, TBC1D8, CLDN8, CYP27B1, CYFIP1, SPTAN1, IPCEF1, DEPTOR, HDHD3, ETHE1, DNTT, MCTP1, F3, GSE1, MFAP5, PLOD2, HIRA, MMD, RTN1,
SLC38A6, KRAS, TRAPPC3, FCGR2B, ZNF544, PLEKHB1, DIPK1A, SULF1, HSD11B2, AP1AR, CD84, CD200, TM4SF1, VPS37B, MGAT2, STK26, AP3S1, SSX1, FASTKD1, IFITM1, GMDS, SYNE3, SFRP4, PMP22, SCN3A

Decreased expression (250):
ADO FGFR3 CXCL14 RGS5 NES HERPUD1 SSBP2 PTPRZ1 UCHL1 KCNJ16 FBXO11 NTS PSMD4 PDZK1 RET TCN1 DNAJA3 SEMA6A SNCA RGCC NIBAN1 TMEM255A COPS7A SPARC PTHLH
AKR1B10 CCND2 GRIA2 GSTA1 PFKFB3 HSPB8 BEX1 IGFBP4 OLFM1 PTCH1 EEF1A2 ADIRF SCGB2A2 CDH6 EDNRB TP63 HOPX C7 RPS6KA2 BEX3 TPBG DKK3 FMO1 PLEKHA5 TYRP1
NPY1R IGF2BP3 TNFSF10 LHFPL6 SNAP25 IFI16 PRDX2 SLC4A4 LRP4 SPRR2B TUBB2B STK10 NANOG SERPINE2 RUNX3 FRY S100A12 CYP4B1 KRT6A CXCL12 PPP1R16B PRKD3 FGFR1 SEL1L3 ENPEP
PDZD2 SEC14L1 SPINK1 DMTF1 MATN2 NEFH BMP2 CDH5 CD83 IKBKE HEY1 OGN SHCBP1 MS4A3 LRP2 SLC2A1 NRN1 COL21A1 RASSF2 PIK3C2B GPM6B GLDC LY6D GAL FEZ1
SLC16A4 PELI1 CFI TKTL1 SCGB1D2 ARG1 SEMA5A SERPINB4 AQP3 GPC3 SPRR1B GPI FIS1 MGLL KRT13 FKBP11 AHNAK DZIP1 BMP7 ARID4A PLP1 HSD17B2 FABP7 CALML3 GPR87
BCHE DAXX AQP1 ANOS1 EGLN3 KCNK12 PTPRN2 SLCO4C1 GATM DMD PGBD5 NUP85 NR1H4 NFATC3 PLSCR3 ALDH3B2 C14orf132 TRIM9 AKAP12 SLC3A1 STK17A MAGED2 ITM2A MAGEA11 CXCL6
FLRT3 DCHS1 FABP5 CEACAM8 MYBL1 L1TD1 TRPA1 SSPN RBMS1 RFNG LDB2 TACSTD2 ALOX5 OXTR BNC2 MB THY1 VASH1 FXYD3 TOX CD81 ABCC4 VCAM1 LAMC1 CX3CR1
MSLN DDX17 P3H2 ACE2 IL36G KCNJ15 THBD GAREM1 DNAJB6 GPR143 MYH11 ABCA12 MCM5 MET EGFL6 ITPRID2 CTSK BAMBI ADAT1 ADGRL2 VAMP1 LAMP5 FMO2 ALB FBL
CHMP2A SCD5 CELSR1 FABP4 TCF21 SUSD5 DTX4 SACS ANK2 HAL GOLGA8A ANPEP ZNF302 PHLDA1 SOX17 ALDOB LPCAT1 VNN2 TAF1D CTSE GBA1LP ARHGAP19 ABCB1 GINS3 VWF
CYP2C18 VPS35 POLR3G KRT17 DSG3 ALG13 NAV3 OCRL SFRP1 NHERF1 CEP15 EMP2 ABCG2 GNAS DST PODXL ATP1A2 GREB1 DEFB4A MTCL1 MFAP2 CADPS2 ANXA10 RASIP1 BBOX1

Gene set: CASP5
caspase 5, apoptosis-related cysteine peptidase. This gene encodes a member of the cysteine-aspartic acid protease (caspase) family. Sequential activation of caspases plays a central role in the execution-phase of cell apoptosis. Caspases exist as inactive proenzymes which undergo proteolytic processing at conserved aspartic residues to produce two subunits, large and small, that dimerize to form the active enzyme. Overexpression of the active form of this enzyme induces apoptosis in fibroblasts. Max, a central component of the Myc/Max/Mad transcription regulation network important for cell growth, differentiation, and apoptosis, is cleaved by this protein; this process requires Fas-mediated dephosphorylation of Max. The expression of this gene is regulated by interferon-gamma and lipopolysaccharide. Alternatively spliced transcript variants have been identified for this gene. [provided by RefSeq, Aug 2010] (NCBI Entrez Gene Database, 838)
Link: https://ncbi.nlm.nih.gov/gene/838
